CPC001 PC3 24H-ag 494-10.0
Homo sapiens, Enrichr library LINCS L1000 Chem Pert

Set type: genes differentially expressed after treatment with a drug or compound
Resource: https://clue.io/

Up-regulated or higher (27):
- CRY2 (cryptochrome circadian regulator 2)
- CPD (carboxypeptidase D)
- GRN (granulin precursor)
- ERG (ETS transcription factor ERG)
- DNAI2 (dynein axonemal intermediate chain 2)
- ALDH3A2 (aldehyde dehydrogenase 3 family member A2)
- ASCL3 (achaete-scute family bHLH transcription factor 3)
- ASPN (asporin)
- VAV3 (vav guanine nucleotide exchange factor 3)
- ARHGEF15 (Rho guanine nucleotide exchange factor 15)
- DTL (denticleless E3 ubiquitin protein ligase adapter)
- TBC1D1 (TBC1 domain family member 1)
- AASS (aminoadipate-semialdehyde synthase)
- CAV2 (caveolin 2)
- GBE1 (1,4-alpha-glucan branching enzyme 1)
- JPT2 (Jupiter microtubule associated homolog 2)
- XPNPEP2 (X-prolyl aminopeptidase 2)
- FRMPD1 (FERM and PDZ domain containing 1)
- NR3C1 (nuclear receptor subfamily 3 group C member 1)
- C5 (complement C5)
- AHNAK (AHNAK nucleoprotein)
- PTK2B (protein tyrosine kinase 2 beta)
- ADH5 (alcohol dehydrogenase 5 (class III), chi polypeptide)
- ASIC2 (acid sensing ion channel subunit 2)
- ERG28 (ergosterol biosynthesis 28 homolog)
- HDC (histidine decarboxylase)
- ADCY2 (adenylate cyclase 2)

Down-regulated or lower (4):
ATF1 TFDP1 PPIA CLEC7A
